Gene list: LJP005 A375 24H-PD-184352-3.33
Species: Homo sapiens
Database: Enrichr library LINCS L1000 Chem Pert
Set type: genes differentially expressed after treatment with a drug or compound
Resource: https://clue.io/

Up-regulated or higher (185):
TRIM22, YPEL5, HCFC1R1, RARRES1, GJA1, TRIM2, LMBRD1, PLPP1, SH3BGRL, MAGED2, PYCARD, LPAR6, IRF9, ABLIM1, NEU1, CRYAB, CDKN1A, NSG1, MYLK, TRPS1, PDCD4, SULT1A2, LOX, PTN, PDGFD,
IDH1, CES2, ROBO1, ITGAV, SCGB2A2, SCGB1D2, GOLGA8H, ADD3, PLP1, HLA-E, IGFBP5, RBP1, LIMK2, NFKBIA, CDKN1C, DECR1, IARS2, DUSP22, ACTG2, SPATA20, SLC11A2, MEF2C, CAPN1, H2BC5, FCGBP,
C3, C1R, DDR1, SLC35E3, TMT1A, SCRG1, SLC39A6, METRN, POLD4, MATN2, RNASE4, CCN3, SLC35E2B, SAT1, PROS1, SULT1A1, GPNMB, TM7SF2, SMARCD3, ITM2B, SELENOP, CFD, OSR2, TPP1, GSN,
PBXIP1, CAP2, FDXR, DCN, OSBPL9, TNNT1, RGS1, NRCAM, DMD, SERPINA3, LAMB2, HMGCR, ORAI3, SLC6A8, WFDC2, C1RL, NCAM1, SOX4, VAV3, IFI6, RETREG1, ERBB4, AKR1C3, ARMCX2, TMEM59,
IFITM1, TOX, ATF3, GPM6B, LAMP2, KIFAP3, PBX1, QPRT, EFNA1, FEZ1, RPL31, RPS27L, NEAT1, CFB, NFIL3, MDK, SLC67A1, RSRP1, COL14A1, STON1, MECOM, ANXA9, NUPR1, PLAAT4, ACKR3,
PIK3R1, MTSS1, PIR, SERPINF1, BST2, OGN, TSPAN31, PGAP3, SOX2, COL21A1, MAP3K8, ABCA8, NLGN4X, AQP1, ASPN, TAGLN, SCGB2A1, ABAT, TNFSF10, PRUNE2, CFI, GAS1, PPIC, NHERF1, ST6GALNAC2,
IFIT1, HOOK2, APPBP2, H2AC6, AHNAK2, PLEKHB1, MINDY1, ANXA4, PIK3C2B, CX3CR1, PGGHG, VTCN1, MVP, DNAJB2, FOLR1, RARRES2, HLA-DQA1, ADIRF, FOXO4, GAA, ISYNA1, RHOBTB1, H1-2, ISG15, SELENBP1,
GPRC5B, GBP2, MUC1, CBLB, IFITM2, JUN, ATP1B1, GATA3, ALDH6A1, GLUL

Down-regulated or lower (165):
MELK, MYO10, LIF, CEP55, STX1A, LMNB1, NRGN, BRCA1, ZWINT, FEN1, FOSL1, MUC5B, PNP, ITGA6, MYC, UBE2S, PARP2, CKS1B, IGHM, NETO2, COL4A1, PFKP, TUBG1, SLCO4A1, SPRY4,
S100A9, MKI67, YKT6, GINS2, FN1, GPRC5A, HSPH1, SMC4, GALNT14, PRC1, DUSP6, SLC43A3, TYMS, TSPAN8, CXCL1, LAMP5, INHBA, ETV1, HSP90AA1, PMAIP1, PAICS, SLC20A1, DKK1, CDK1, NET1,
NOLC1, ACOT7, TOP2A, HMGA2, SPTAN1, CDC6, TNFRSF21, CIT, PHLDA2, CENPU, CHORDC1, MAP2K3, NCAPG, CDC20, MGLL, BOP1, PLEK2, MCM10, RRM2, KRT18, IER3, DDX21, UBE2C, DUSP2, TMEM158,
CDC25A, HBD, MTHFD2, CCNA2, CENPE, EIF4E, TM4SF1, ODC1, DTL, EREG, TRIP13, BIRC5, IGHD, U2AF1, DLC1, SPRY2, ATAD2, PLAUR, CDC25B, RFC3, ALDH1A3, ANP32E, NOP56, MCM7, CEMIP2,
TMPO, NEIL3, SLC25A37, VRK1, MYBL1, RACGAP1, MCM5, CCND1, ETV4, CDK2, ITGB5, EXO1, LMNB2, ENC1, AMD1, TSPAN5, DBF4, IGFBP3, UAP1, SRGN, MAD2L1, FABP5, KIF11, POLE2, DNAJC9,
MYBL2, ETV5, MCM2, DUSP5, HJURP, MMP1, DLGAP5, GTPBP4, GTSE1, LIG1, CTPS1, HMGA1, PBK, TCL1A, CYCS, EPHA2, TACC3, TGM2, MCM3, MALL, AURKA, AQP3, HBEGF, AURKB, ECT2,
SRSF7, EIF4EBP1, TPX2, UCK2, HMGB2, COL4A2, PHLDA1, DUSP4, TRBC1, CD24, NT5E, MCM4, MICAL2, EFHD2, HNRNPAB
